Set: Fostamatinib (disodium hexahydrate)_HOP62
Species: Homo sapiens
Database: Harmonizome dataset Tahoe Therapeutics Tahoe 100M Perturbation Atlas
Description: Fostamatinib (disodium hexahydrate) perturbation in HOP62 cell line (Tahoe Therapeutics)
Set type: drug perturbation
Association: gene-drug perturbation associations by differential expression of gene following drug perturbation
Measurement: gene expression by RNA-seq

Increased expression (100):
FAM13A, UACA, ELL2, NDRG1, FN1, SIPA1L3, FNDC3B, NGLY1, SEPTIN9, IGFBP3, PDE10A, CD109, MSN, TEAD1, AXL, TNS1, KCNMA1, BNIP3L, HPCAL1, APBB2, UBA6, FLNB, SPARC, RUNX1, SBF2,
USP3, PRELID2, SHB, VEGFA, KLF7, TENM2, RNF24, MICAL2, JARID2, ZNF292, BHLHE40, NAMPT, NR3C1, SETD5, SLC5A3, FOSL1, ZMIZ1, YEATS2, ABLIM3, RAB8B, DOT1L, ARF4, NR2F2, BNIP3, RNF145,
PCBP3, HELZ, IRS2, LIMS1, AMN1, PLAUR, MEF2A, SLC2A1, PFKFB4, ERRFI1, H1-4, SLC6A6, PLEC, PPARD, SRP54, KLF10, SPATS2L, SUCO, MXI1, RBCK1, SDK1, SP3, ARHGAP21, MXRA7, FNIP1,
KHDRBS3, CEMIP, CRTC3, HERC3, TRAM2, ITPR3, PDGFB, ZNRF1, TET3, CHD1L, EEF1A1, TANC2, ESYT2, HILPDA, DEPP1, NECTIN2, SIAH1, DLG1, PLEKHA2, STC1, SEC24A, CLIP4, TMEM51, ETV6, TMF1

Decreased expression (100):
VIM, GAPDH, TMSB10, HSP90AB1, ENO1, HSP90B1, MT2A, UBC, SERPINE1, ASPH, HSPA5, TPT1, LDHA, CD44, AHNAK, RPS27A, LOC112694756, HSP90AA1, CANX, PLOD2, RPL23, CXCL8, RPLP1, RPS6, PKM,
RPL12, EEF2, TM4SF1, PDIA3, NPM1, DCBLD2, JUN, CTNNA1, RPL35A, TIMP1, RPS8, PCBP2, PTMA, HNRNPA2B1, CALU, CALM1, EIF1, NAP1L1, EXT1, GNAS, RPS3, FTL, IER3, ABL2, RPL19,
RAD21, APP, AKAP12, SLC25A36, GNB1, YBX1, HMGB2, RAI14, ITGB1, YWHAZ, RPS19, RPLP2, PDIA4, HDLBP, MT1X, RPS13, RPS24, CALM2, KPNB1, RACK1, LOX, RPS16, HSPD1, RPL8, ARL6IP1,
TOP2A, LAMB3, RPS20, SIPA1L1, RPL15, GLG1, ZFAND3, RPL31, NUCKS1, RPL9, NAV1, P4HA2, ANXA2, CCND1, SFPQ, PHLDA1, ACTN4, VDAC1, EMP1, RAB7A, EEF1G, RPS4X, MORF4L2, DNAJC5, COL6A1
